Gene set: AB-23-UX23_1uM
Species: Homo sapiens
Database: Harmonizome dataset NIBR DRUG-seq U2OS MoA Box Gene Expression Profiles
Description: Dose=1uM, 2-Hydroxy-5-[2-[[2-hydroxy-3-[4-[1-methyl-4-(trifluoromethyl)imidazol-2-yl]phenoxy]propyl]amino]ethoxy]benzamide, ADRB1 antagonist targeting ADRB1 (Novartis, 2685)
Link: https://pubchem.ncbi.nlm.nih.gov/compound/2685
Set type: drug perturbation
Association: gene-drug perturbation associations by differential expression of gene following drug perturbation
Measurement: gene expression by RNA-seq

Increased expression (32):
ID1 GNAS ID3 CKB MT2A TMSB10 TPI1 FHOD1 PGK1 CD300LB GSN MT1X MT1E TGM2 TIMP1 TMEM258 TUBA1A TNNT1 FXYD1 IER3 CST3 ATF3 PITPNM1 CRIP2 ATP6V0B
ENO2 CRYAB REEP2 OBSL1 NENF JUP SERPING1

Decreased expression (21):
CIZ1, CXCL14, MRPS18B, CHAF1A, SRMS, PHF19, PPIE, AP1M2, ZBTB22, BMP4, TACO1, HNRNPDL, MRPS10, COA6, NUDT16L1, NDUFAF8, HDGF, SORBS3, ATMIN, HNRNPR, HACD2
